LJP006 HA1E 24H-AT-7519-3.33
Homo sapiens, Enrichr library LINCS L1000 Chem Pert

Set type: genes differentially expressed after treatment with a drug or compound
Resource: https://clue.io/

Up-regulated or higher (202):
CEP70, SAT1, TPSB2, SPARCL1, GLT8D2, ELANE, TOX, ZNF91, LOC100507397, CTSS, SCG5, SCNN1A, SELENOP, SCGB2A1, FLT1, ANGPTL2, ESR1, FOLH1, ARHGEF9, GAGE3, MXRA5, PCLO, SPDEF, APOE, SERPINA5,
FCER1G, PTPRC, ITM2A, RETREG1, ERBB4, ZNF331, CLEC2B, MAGEA3, RPL31, EGR1, KCNJ2, LTBP1, IFITM1, H1-2, SPRY1, PLTP, NR1H3, BCL11A, DENND1B, FST, ADIRF, A2M, SERPINF1, CSTA, HMGA1,
MECOM, NR4A2, ALDH5A1, RNF128, TYROBP, SPON2, RLN1, EGFL6, ATF3, TIPARP, MAGEA6, COL11A1, CXADR, CADM1, SERPING1, EFHC2, LRRC17, COL6A3, FOSB, FBN2, COL6A2, ITFG1, NTS, GPM6A, FXYD3,
C1QA, CXCL10, COLEC12, IL1A, RGS16, SERPINA1, ARHGAP32, RAC2, LAMP2, LAMP3, SOX17, RGS1, FPR3, TWIST1, ITGA4, HTRA1, RGS5, C2, CXCL9, REG1A, MAOA, GPNMB, PRKAR2B, TF, NDRG1,
PTGS1, CD74, LYZ, VWA5A, PLPPR4, FOS, CTSK, PCDH9, ADA2, ERBB3, PRSS21, CPE, PLVAP, SPON1, LAPTM5, COL3A1, SNX10, ABCA1, ENPP2, DKK3, PERP, FGFR3, XIST, PTGER4, HLA-DQA1,
CCRL2, ISYNA1, COL5A2, TMEM231, ZNF586, PDGFRA, SCGB1D2, S100A8, THBS2, IRF6, PRAME, PCOLCE, CFD, PTN, ZNF423, LPXN, C1QB, CYP2J2, PLCB1, CPB1, COL6A1, AIF1, HSD11B1, HES1, CAMP,
CD40, MAGI2, ADAMDEC1, CFI, BHLHE40, LPAR6, CALR, APOC1, EPHX1, ACKR3, TPSAB1, BLNK, NID1, COL4A5, IDS, RCAN2, EXPH5, MMP9, SST, ADH1B, CXCR4, HEY1, TIMP3, ST6GALNAC2, FRZB,
DEFA4, FABP4, SYBU, FMO2, CHI3L1, GLUL, TPD52, SULF1, CCL8, PRTN3, CTSZ, RGCC, CA2, SFRP4, SCG2, WIF1, PCOLCE2, IL1R1, DHRS3, COL1A2, GUSBP3, CCND2, FEZ1, SSPN, CYBB,
ADD3, ZNF264

Down-regulated or lower (78):
CD24, ABL1, CYTH1, RBPMS, AURKA, CDC25B, HMGCS1, EGFR, CALM1, RCHY1, MYBPC1, TNC, DES, SCAND1, ASCC3, HSPA8, DNAJB1, ADGRG2, SLC25A4, CRK, CENPA, TBL1X, EIF4B, MBNL1, BIN1,
DKK1, TNS1, ACTA1, TUBB4B, CCNA2, MET, PACSIN2, PFKP, TUBB6, GRSF1, ATMIN, PIP4K2B, PCM1, MELK, C6orf62, RPL36AL, SMC4, EIF4E, TRAPPC3, MYO10, AK1, AMD1, SYNCRIP, EIF5A, CENPU,
HOXC6, XBP1, S100A7, LBR, APOBEC3B, PSMG1, SPTLC2, IGFBP4, LSM6, TSPYL5, USP1, PLK1, TXLNA, CBR3, RASA1, HNRNPH1, TPM1, ATP1B1, SLC16A3, TIMM9, TUBB3, TBC1D4, AKR1B10, PDS5A, CSE1L,
SLC25A37, KRT10, RPS4Y1
